Gene list: BB-28-CT35_0.1uM
Species: Homo sapiens
Database: Harmonizome dataset NIBR DRUG-seq U2OS MoA Box Gene Expression Profiles
Description: Dose=0.1uM, (1R)-9-[(3R,4R)-1,3-dimethylpiperidin-4-yl]-8-(2-fluoro-4-methoxyphenyl)-1-methyl-3,5-dihydro-1H-[1,2,4]triazino[3,4-c][1,4]benzoxazin-2-one, PKC theta inhibitor targeting PRKCQ (Novartis, 90220857)
Link: https://pubchem.ncbi.nlm.nih.gov/compound/90220857
Set type: drug perturbation
Association: gene-drug perturbation associations by differential expression of gene following drug perturbation
Measurement: gene expression by RNA-seq

Increased expression (37):
RPL18A COX4I1 GAPDH UBC RHOG RPL18 RPL37A NDUFA11 RPS7 FAU NDUFB10 PPDPF SNRPD2 RPS15 CDC20 S100A6 COX8A C19orf33 ROMO1 RPL36A-HNRNPH2 STOML2 ATOX1 PKIG EIF5AL1 RPLP2
UCK2 MLF2 SNU13 PKMYT1 SSR4 PEX14 RPLP1 UQCR11 SDC3 PSMB3 RRP9 DHX40

Decreased expression (34):
- DHRS2 (dehydrogenase/reductase 2)
- MSTO1 (misato mitochondrial distribution and morphology regulator 1)
- MYO19 (myosin XIX)
- MZT1 (mitotic spindle organizing protein 1)
- NFIB (nuclear factor I B)
- SRSF9 (serine and arginine rich splicing factor 9)
- SFTPA2 (surfactant protein A2)
- FTH1 (ferritin heavy chain 1)
- LAPTM4B (lysosomal protein transmembrane 4 beta)
- PNPLA2 (patatin like domain 2, triacylglycerol lipase)
- POGK (pogo transposable element derived with KRAB domain)
- DPH7 (diphthamide biosynthesis 7)
- LRRC37B (leucine rich repeat containing 37B)
- LAMTOR5 (late endosomal/lysosomal adaptor, MAPK and MTOR activator 5)
- BCAP31 (B cell receptor associated protein 31)
- TARDBP (TAR DNA binding protein)
- HNRNPAB (heterogeneous nuclear ribonucleoprotein A/B)
- EIF4ENIF1 (eukaryotic translation initiation factor 4E nuclear import factor 1)
- AQR (aquarius intron-binding spliceosomal factor)
- KRIT1 (KRIT1 ankyrin repeat containing)
- NME1-NME2 (NME1-NME2 readthrough)
- ACTG1 (actin gamma 1)
- ANAPC11 (anaphase promoting complex subunit 11)
- PDHX (pyruvate dehydrogenase complex component X)
- PINK1 (PTEN induced kinase 1)
- POC1A (POC1 centriolar protein A)
- HNRNPD (heterogeneous nuclear ribonucleoprotein D)
- YBX1 (Y-box binding protein 1)
- LPCAT1 (lysophosphatidylcholine acyltransferase 1)
- ATP5F1B (ATP synthase F1 subunit beta)
- MATR3 (matrin 3)
- RAN (RAN, member RAS oncogene family)
- NIPSNAP3A (nipsnap homolog 3A)
- NDN (necdin, MAGE family member)
